# Preclinical Evaluation Azd2014 Castration GSE93897 3

Organism: Mus musculus
Source: Enrichr library RNAseq Automatic GEO Signatures Mouse
Set type: genes differentially expressed between conditions of a GEO RNA-seq study

Up-regulated or higher (250):
Usp18, Tifab, Phf11d, H2-T10, Tnfaip8l2, Resf1, Cdhr1, Stat1, Slc11a1, Spsb1, Rgs4, AB124611, Mpeg1, Spi1, Mvb12b, Ifi44, Fcgr3, Gatm, Il2rg, Hjurp, Dhx58, Tmem86a, H2-Q7, Igtp, Stbd1,
Hk3, Ccdc3, Ms4a7, Ak6, Uba7, Trpm2, Pik3cd, Lilra5, Slc29a3, Ifitm3, Pou2f2, Ccdc190, Pak6, H2-Ab1, Arhgap9, C1qa, Fxyd6, Ms4a6b, Ly86, Lair1, Nlrc5, Oas1a, Csprs, Tmem119, Npc1,
Zfas1, Rnf31, Lyz2, Arhgap45, Ctsb, Sectm1b, Gzmb, Arhgap22, Rasgef1b, Scnn1g, Trpc4, Mx1, Ppfia4, Lrtm2, Apobec1, C1qb, Cyp4b1, Apoe, Wdfy4, Itgax, Tgfb2, Dnpep, Ahr, Mmp12, Kit,
Zc3hav1, Snx20, Sla, Cst7, Tmem106a, Usp11, Frem2, Cx3cr1, Itgb2, Tap1, Hcar2, Otulinl, Arhgef6, Bcl2a1b, Exoc4, Nckap5, Ifit3b, Nectin4, Cd37, Irf5, Zbp1, Trem2, Cytip, Il6st, Ntn4,
Vsir, Myo1f, Stx16, Ctss, Selplg, P2ry13, Abcg1, Msr1, Phf11b, Laptm5, Tcirg1, Pstpip1, Psmb9, Rac2, Arhgap25, Trafd1, Cd86, Coro1a, Cyth4, Asap3, Nfam1, Enc1, Tra2a, Mx2, Il10ra,
Rara, Gpr65, Gfra1, Fcer1g, Per2, Vav3, Lfng, Nckap1l, Dclk1, Rgs5, Amigo2, Man2a2, Tyrobp, Cd200r3, Chd7, Socs1, Evi2b, Irgm1, Slc15a3, Ccr7, Ifit3, Ets2, Bst2, Arsa, Apol9a,
Aif1, Sp100, Lgals3, Havcr2, Tmem154, Kif5c, Slfn2, Oas1b, Fcgr2b, Isg15, Rassf9, Pnpla7, H2-DMa, Oas1g, Cd68, Aldh1b1, Ccrl2, Psmb8, Gadd45b, Oasl2, Mcemp1, Stra6l, Pla2g7, Igf1r, Sash3,
Susd3, Pced1b, Artn, Anpep, Alpk1, Oasl1, Ptpro, Dapp1, Lilrb4a, Padi4, Ptpn14, Tmem121, Oas2, Xaf1, Cadps, Cd74, Tbxas1, Plekhn1, Unc93b1, Pim1, Ifit1, Ctnnd2, Trex1, Parvg, Fcrl2,
Trim12c, Fermt3, Gbp2, Msx2, Cxcl13, Csf1, Mycl, Ube2l6, Chrnb1, Mov10, Slc2a6, Abca1, C5ar1, Pld4, Egr1, Csf1r, Cd300c2, Cd53, Pamr1, Csf2ra, H2-Q6, Ncf1, C1qc, Dbp, Tpbg,
Arhgap4, Lat2, Dock2, Rdh10, Cd84, Ssbp2, Rgs1, H2-Aa, Cspp1, Irf9, Wdr19, Irf7, Stab1, Ctsz, Tns4, Trim7, Fes, Bbox1, Rigi, Hcls1, Tap2, Samhd1, Lama5, Milr1, Rtp4

Down-regulated or lower (250):
Adam15, Gstm7, Glb1, Slc25a25, Aifm1, Ccnd3, Ttpal, Letm1, Rell1, Gale, Sec31a, Pglyrp1, Stx3, Bdh1, BB114814, Herpud1, Tbc1d20, Dhrs11, Aco2, Insig1, Ermp1, Hspa9, Ergic1, Ndfip1, Cers3,
Spg7, Kbtbd11, Anxa13, Smpd1, Ttc39a, Timp4, Aacs, Copb2, Tom1, Scmh1, Grhpr, Gstk1, Actr1b, Bysl, Psca, Stk39, Mia3, Cilk1, Tmem248, Surf4, 9930012K11Rik, Hid1, Amdhd2, Ticam1, Hsd17b4,
Taf9, Pcx, Pccb, Phlda1, Pdk3, Mrs2, Hdlbp, Dhrs1, Oaz3, Tprn, B4galnt2, Akr1b10, Smim1, Sbp, Asnsd1, Sgsm3, Gsdmc4, Nop10, Rab27a, Gstm6, Rpa1, Gm3336, Slc25a48, Tspan33, Mcoln2,
Slc39a11, Nars2, Eml1, Gdpd5, Gsdmcl2, Lrrc28, A130010J15Rik, Ldlr, Ppp1r10, Ada, Pdxdc1, St6galnac6, Surf6, Lpin1, Msmo1, Ano1, S100a10, Rab3d, Ptprz1, D630045J12Rik, Pgp, Gprc5a, Hexa, Cisd1, Nr2f2,
Gmds, Ctse, Spc25, Kcnk1, Acaa2, Atp1a1, Cycs, Galnt4, Anxa11, Agr2, Mboat2, Ptgr1, Sec13, Btg2, Sptssa, Liph, Atp6ap2, Slc17a5, Ppm1k, B3galt2, Fam3b, Rgs2, Polr3g, Dusp3, Slc9a2,
Cluh, Pknox2, Galnt10, Gjb1, Ern2, Tspan15, Idh2, Cd320, Acat2, Lrrc59, Mlx, Hsdl2, Sort1, Pcsk7, Tfg, Cptp, Papss2, Tcaf2, Tesk2, Neu1, Fkbp9, Sec23b, Hbb-bs, Asb11, Nfil3,
Cystm1, Lap3, Hyou1, Ankrd13a, Golm1, Rab11fip4, Pigk, Mgat4b, Aldh2, Pbsn, Nbeal2, Aldh6a1, Kpna1, Pdlim2, C2cd2l, Yars1, Arl4d, Ncoa4, Mme, Ufsp2, Acsl1, Acss2, Gm11735, Pla2g12a, Pik3c2g,
Tektip1, Gorasp2, Gps1, Pgap2, Suco, Sqle, Ces2g, Prdx4, Eif2ak3, Gusb, Ceacam1, 9530002B09Rik, Slc11a2, Pik3r3, Arfip2, Por, Slc44a4, Plin3, Anxa3, Cdc25a, Tmprss2, Cnn3, Cmbl, Tlcd3a, Nans, Fbp2,
Ripply3, Fcgbp, Atp6v0a1, Gsn, Ndrg2, Tspan8, Fdps, Rasd1, Ddit4, Cdk18, Ptges, Fgf1, Llgl2, Nt5dc3, Bcas1, Xpnpep1, Galk2, Dhcr24, Mroh4, Cdcp3, Hba-a1, Cited4, Mpi, Acox1, Abcg8,
Gipc2, Olfm4, Arl4a, Rab5if, Mrpl12, Kdelr3, Ccdc127, Depdc5, Homer2, Cnnm4, Abcg5, Ndrg3, Tyro3, Pigr, Aldh3b2, Tpcn1, Higd1a, Slc35a3, Arfgap3, Hbb-bt, Fkbp5, Abca3, Cyb5b, Prrc1

Study: GSE93897
